Organism: Mus musculus
Source: Enrichr library HDSigDB Mouse 2021
Set type: gene signatures collected for Huntington's disease research
Resource: https://www.hdinhd.org/

Genes (1725):
Galnt6, Rmnd1, Mmp13, Rfx1, Rb1, Aldh3b1, Wdr75, Frs3, Ctso, Lst1, Gusb, Tpp1, Gpr34, Tmem100, Ikbkg, Morc3, Cmtm8, Tmed4, Rrs1, Atg4c, Klf10, Rad52, Cnot7, Npm3, Appl2,
Rnf166, Mmp14, Etf1, Yy1, Nek7, Dusp1, Sec11c, Rraga, B4galt5, Klhl6, Casc3, Zpr1, Nudt9, Snx8, Klhl22, Brd8, Aak1, Zfp36, Stat5a, Ccdc50, Ccndbp1, Ctsf, Morf4l2, Sptlc2, Ddit4,
Carf, Btbd3, Jam2, Pnpla6, Polr1e, Pttg1ip, Ophn1, Arih1, Fli1, Bcas2, Zmynd11, Commd3, Stk24, Plaur, Lrg1, P2rx7, Fgfbp3, Med7, Sh3glb1, Rmp64, Stx2, Csf2rb2, Selenop, Asb13, Arhgap45,
Calm2, Rab40c, Cyfip1, Man1a2, Add1, Cdk10, Dhx33, Strap, Ier3, Cdc42se1, Ptprj, Ppm1f, Ddx54, Dis3, Mat2a, Lgals8, Cdkn1a, Adora3, Sod2, Rrbp1, Cfl1, Ttc5, Atg2b, Pip4p2, Ebf3,
Insig1, Cdc123, Sdad1, Il16, Slc12a9, Ppt1, Higd2a, Eid1, Bcl2, Lsm2, Zbtb44, As3mt, Adgre1, Prkra, Ppm1h, Evi2a, Prpf19, Rsad2, Trim8, Cap1, Tssc4, Heatr1, Diablo, Samd4b, Dnaja2,
Lsm4, Csf1r, Ndfip1, Fbxl6, Znrf1, Vamp1, Ypel3, Tubgcp5, Asb8, Piwil2, Ensa, Asns, Gnpda1, Magi1, Crk, Slc30a4, Wdr74, Pskh1, Atg4d, Ly96, Gpbp1, Ap3m2, Birc3, Tspan3, Kbtbd8,
Tbxas1, Nrarp, Fkbp5, Klhl9, Ddhd1, Cyb5a, Arf6, Pitpnb, Sap30l, Coro1b, Klf4, Dph3, Plscr1, Rab3a, Anxa7, Hps6, Kif1b, Nfatc1, Eif4e, Kcnab3, Eloc, Eef1b2, Fanci, Sgpp1, Il1b,
Trim23, Slc40a1, Eif4ebp1, Hspb3, Tcerg1, Slc60a1, Pigk, Fas, Trem2, Gtf2h1, Kcnk13, Tmod3, Rnf103, Snx25, Trim21, Usp33, Rpl17, Sema4b, Nfam1, Snta1, Tmem50a, Rreb1, Ykt6, Mylip, Angel2,
Pde4a, Slc25a45, Ostm1, Ehbp1l1, Traf5, Fbxo45, Pde4b, Agpat4, Dedd, Irf1, Kctd4, Rab18, Kif5a, Tceal1, Nagk, Ncoa5, Mfsd11, Impdh2, Hps3, Ndufa9, Ccnd1, Islr, Dcun1d2, Arl8b, Abca9,
Pfkfb4, Trim72, Mertk, Pkn1, Srebf1, Acvr2b, Cxcl10, Timp2, Arl4c, Ly86, Sncaip, Asph, Rock2, Tcirg1, Prr13, Thap3, Bnip3l, Ing5, Lsm10, Nup160, Ddah2, Adcy7, Casp2, Mcee, Taldo1,
Rps6, Kng2, Slc25a25, Dgka, Pik3r5, Ccl2, Zc3h8, Trat1, Lcp2, Fads1, Tpm4, Abhd6, Vapa, Ugcg, Gak, Skil, Dnmt3a, Pbrm1, Dcph1, Prr18, Ppp1r3b, Csnk1g3, Vps26b, Ywhag, Tnip2,
Mapk14, Cdk5rap3, Calu, Flot2, Erp29, Thtpa, Pik3r1, Mtmr6, Nol6, Spacdr, Tmem119, Ifit2, Igf2bp3, Vezf1, Rbms1, Ltv1, Lrrc4, Prelid3b, Ptgs2, Hspa8, Ndufb5, Trappc2l, Dip2b, Tmem59, Slc3a2,
Vkorc1l1, Adipor1, Nfkbib, Samhd1, Sirt7, Prdm1, Vps26c, Gpc2, Tram2, Gna15, B3gnt2, Susd6, Slc7a6, Rora, Phospho2, Cd40, Maf1, Lypla1, Tef, Mapre1, Twf2, Rnf145, Stard3, Slc25a4, Mtch1,
Rabgef1, Cds1, Pygo2, Afap1l1, Diaph1, Gtf2a2, Bbx, Phkb, Chst8, Terf1, Tgfbr1, Rpain, Hck, Mocs2, Nuak1, Gnpda2, Adrb2, Sec16a, Ssr2, Cbr1, Rack1, Idh1, Ppard, Atp8a1, Rnpc3,
Cd79b, Aprt, Eif2b4, Arid5a, Gli1, Malt1, Rfk, Rab6b, Cct3, Mex3c, Timm23, Kti12, Dek, Syncrip, Asb2, Cd180, Pdyn, Rrm2b, Bmpr1a, Depdc7, Idh2, Grn, Gch1, Arnt, Pik3c3,
Ippk, Mib2, Thumpd1, Pten, Fgd2, Picalm, Katna1, Hexa, Tnip1, Ncf4, Hmgb1, Slc38a2, Spag9, Nlrx1, Arrdc3, Stard8, Imp4, Fcgr2b, Ppfibp2, Casp9, Aftph, Elk3, Phf13, Idh3b, Uspl1,
Ipo7, Pcmt1, Nol12, Ing4, Gem, Rhobtb2, Rab3il1, Fgd4, Mrm3, Arl6ip1, Lyl1, Rnf14, Sohlh1, Pgpep1, Rpl4, Nme1, Rspry1, Vti1b, Pts, Stk40, Ube4b, Tep1, Pnrc1, Tgm2, Kbtbd7,
Pabpc1, Kmt5c, Poli, Camk1, Sntg2, Ap1b1, Socs4, Aff1, Ndufb8, Eid3, Pou2f1, C5ar1, Nab1, Klhdc4, Aatk, Agps, Runx1, Lbh, Pccb, Rcan1, E2f2, Tpm1, Lonrf1, Abr, Plcl2,
Spp1, Adh5, Aldh3a2, Sult1a1, Dctn5, Snx13, Rbm12, Ddx51, Ndufa13, Slamf9, Pycard, Mylk2, Gdf9, Oga, Sh3bp2, Ehd4, Zeb1, Rer1, Rps8, Myd88, Arl8a, Serbp1, Csf1, Tmbim1, Bcl7b,
Angptl1, Serpinf1, Il17ra, Fzd7, Nme2, Rsrp1, Slc44a2, Dolpp1, Coq10b, Lfng, Tspan18, Fbxl12, Nfe2l1, Proser3, Ing2, Pla1a, Asah1, Cd14, Itga5, Osbpl9, Egr1, Nrp2, Atad3a, Whr1, Brpf1,
Nfkb2, Psat1, Tollip, Slc2a5, Tspan13, Ppp4c, Gpr155, Cep68, Homer1, Gpr84, Chac1, Tpcn1, Slc36a1, Zbtb5, Jmjd6, Lpin1, Ccdc134, Gnas, Ormdl2, Anp32a, Rnf167, Cep63, Tmem41a, Slco2b1, Dag1,
Mapk11, Prpsap2, Ckb, Tpp2, Arhgef18, B4galt4, Tmpo, Smg7, Tmem177, Hbegf, Gns, Actr8, Dhrsx, Gpatch4, Arrb1, Yipf1, Ptpn1, Seh1l, Hdac4, Mif4gd, Tnfrsf21, Fubp1, Tsc22d2, Commd8, Hpgd,
Tmem135, Peg10, Akap12, Bzw1, Snx5, Sphk2, Jam3, Tesk2, Fbxo28, Rhob, Etfb, Heca, Pstk, Rap2c, Dcun1d4, Nup62, Cd274, Tlk1, St8sia4, Fmnl3, Pfn2, St3gal5, Nup98, Timm10, Mocs1,
Mcm4, C4b, Cfhr4, Arl11, Cmtm7, Eed, Icam1, Hsbp1, Ctsz, Cbx6, Cdc26, Ciz1, Ttc33, Ppp1r11, Vangl2, Rnf10, Nat1, Ccdc28b, Tirap, Tbc1d1, Snx12, Kpna4, Acads, Stambpl1, Cpeb4,
Cd9, Rbbp7, Ap1g1, Rnf20, Ldb1, Zdhhc9, Olfml3, Sall2, Rtn4rl1, Stk4, Cdk6, Gclc, Tfrc, Mlxip, Farsa, Ulk1, Ubqln2, Abcc3, Vps26a, Itpk1, Hsdl1, Sf3a1, Rdm1, Hspa5, Ro60,
Nupr1, Wdr5, Reep5, Camk2d, Osm, Tnfaip8, Wipf1, Gnl2, Susd3, H2ac20, Eif2ak2, Serpine2, Per1, Nr1d2, Eif4a3l1, Becn1, Nckap1l, Hhex, Slc2a3, Kif2c, Snx10, Idua, Egr2, Eif3g, Tk2,
Taf15, Thap11, Bbs9, Ivns1abp, Bag5, Kin, Rgl2, Pan3, Ifitm2, Pnpla8, Rap2a, Sgsh, Cask, Mrpl17, Cbfb, Mapk6, Ermap, Ndufa10, Tubb2a, Scamp1, Tbc1d14, Tesl2, Plau, Tasor2, Gngt2,
Sar1a, Lhfpl2, Capg, Snn, P2ry6, Mtmr11, Vps33a, Calcoco1, Ubp1, Aqp7, Cetn3, Traf6, Il4i1, Abi3, Gbp5, Actr1b, Ercc5, Ube2f, Taf10, Gatm, Bmyc, Nrxn3, Clgn, Fkbp3, Ice2,
Tjp1, Epb41l2, Aebp2, Hipk3, Mrpl57, Ralgps1, Adam12, Ptges3, Chst7, Sap30, Ccdc59, Pja2, Trappc4, Rassf1, Dok1, Il1rn, Wdr77, Tbrg4, Riok3, Cep43, Yars2, Upk1b, Haghl, Sparc, Magee1,
Slc35e3, Btk, Kcnj2, Cdv3, Alkbh3, Xpa, Poglut3, Ddb2, Igf2r, Herc2, Ccnd2, Mafb, Snrk, Vps54, Dph2, Prpf38a, Irf6, Chchd7, Snx1, Rsl1d1, Mbnl2, Man2b1, Bnip2, Fbxl20, Pnpo,
Mtus1, Npl, Kcnrg, Rnf5, Cracr2b, Acrbp, Rubcnl, Plcb2, Sphk1, Capn3, Lnpep, Zfp957, Oxr1, Coasy, Efemp2, Nol10, Abcb4, Ccl5, Irf9, Rcbtb2, Ildr1, Fnbp1l, Tsc22d3, Phtf2, Slc1a3,
Rpl39, Mtss1, Macir, Pdia3, Pbx2, Msn, Chmp1b, Timm17a, P2ry12, Orai3, Slc12a7, Dnmt1, Crat, Slc35f5, Klf9, Rfc2, Arhgap24, Samsn1, Arl6ip4, Pdcd10, Ccl3, Colgalt1, Dusp7, Ccl4, Tmem134,
Ppp1ca, Acss1, Snap29, Msrb2, Lmnb2, St6gal1, Sft2d2, Zeb2, Pacsin2, Atad2, Abcc5, Asb10, Rtn4ip1, Fbxl14, Tbl2, Abcc10, Ss18l1, Galnt12, Socs3, Tmem65, Tmem63a, Zbtb38, Sumf1, Lmnb1, Apaf1,
Gbp11, Dock8, Sec63, St3gal6, Ate1, Rnf135, Slc15a3, Ddx41, Farsb, Tlr7, Tcp1, Fahd1, Dusp8, Ifrd1, Mrpl50, Denr, Tspyl1, Trappc1, St3gal4, Slc35e1, Homez, Txnrd1, Clk1, Nfkbie, H4c6,
Upf1, B4galt1, Atp6v0a1, Sec14l1, Chd4, Dync1i2, Med12, Wdr46, Cd52, Rcan3, Cryba1, Usp2, Kcnd1, Adam9, Nrip1, Ctdsp2, Rbbp6, Ttc19, Snap23, Kctd6, Anp32b, Myom1, Pnrc2, Sertad2, Noc4l,
Arid3a, Tpd52, Itga6, Nrbf2, Ppm1l, Slc15a4, Wdr26, Lyrm2, Actr3, Rab11fip5, Slc49a4, Tlr6, Cxcl16, Rabggtb, Gabarapl1, Echs1, Tgm1, Cxcl3, Fmnl1, Pkig, Rpa1, Pnpla7, Zmym3, Sp3, Batf,
Dpf2, Cttnbp2nl, Mtdh, Tmem60, Scarb2, Rel, Gimap6, Edem1, Eif3d, Acvr1, Psme3, Rap1b, Sav1, Dab2, Tmem109, Cd63, Zfp69, Slc26a11, Cd69, Flcn, Gnai3, Slmap, Rin2, Vav1, Sh3kbp1,
Hp1bp3, Mfng, Fth1, Rbpj, Lin7c, Zc3h15, Golm1, Myadm, Scamp2, Cutc, Gna13, Cct8, Irs2, Klf7, Zbtb33, Xbp1, Parp1, Man1c1, Garnl3, Pum3, Stx7, Psmc5, Ergic2, Cyren, Mtrf1,
Uhrf2, Blnk, Etaa1, Crem, Csk, Pcmtd2, G3bp1, Ccdc12, Ncf2, Prkca, Nek4, Armcx3, Naglu, Cmtm6, Ssbp1, Ripk1, Gnl3, Nfyb, Ubtd1, Rps6ka1, Paip2, Mtmr12, Stat3, Vcam1, Catsper3,
Ankmy2, St3gal1, Ndufb9, Comp, Gca, Nucleolin, Pspc1, Chst1, Nmral1, Usp8, Whrn, Wdr1, Nsmce1, Plxdc1, Tut7, Dnajb9, Slc2a1, Smarca2, Gpr35, Pik3cg, Cish, Tcf4, Rufy2, Dpm1, Hscb,
Wwp1, Fkbp7, Unk, Cct5, Ubr5, Gtf3a, Sertad1, Kctd2, Il15ra, Cdc42ep2, Kctd12, Sgk3, Rad50, Slc12a2, Bysl, Sesn1, Gal3st4, Tlr2, Snrpd1, Ndufs6, Fbxo34, Sema6d, Pomp, Sall1, Usf1,
Map2k3, Nadk, Tlr4, P2ry13, Mid1ip1, Apbb1ip, Pde3b, Armc10, Nptn, Ch25h, Nup153, Gmcl1, Lamp1, Usp14, Rgs2, Kif9, Pfkfb3, Clta, Tcim, Slc7a8, Myo1c, Nudt4, Adra2a, Vps18, Rps15a,
Cct4, Polr2g, Cybb, Bcor, Slc30a7, Ube2i, Ap3d1, Rasgrp3, Mbnl1, Oma1, Bri3, Prr14, Slc25a3, Dnajc11, Birc6, Rp9, Arhgap17, Rab27a, Rragc, Sdc4, Hmg20a, Dpp3, Plxdc2, Snx2, Plekha2,
Lztr1, Cirbp, Stard3nl, Fnbp1, Dusp12, Fcer1g, Guf1, Hadh, Dusp16, Il6st, Gtf2h2, Anapc13, Mat2b, Isg20l2, Mrps7, Ckap4, Cdkn2d, Ldha, Slc31a1, Set, Myo1f, Arhgap5, Golph3, Coro1c, Il6,
Tkt, Hspd1, Gdpd3, Nudt16l1, Nrp1, Mrpl52, Ctsl, Lysmd1, Lair1, Mcl1, Nsd1, B3gnt3, Lrp12, Hk3, Sqor, Hsd17b4, Phf14, Zc3h12a, Frmd4b, Gins3, Aopep, Pak1, Arhgap22, Qtrt1, Suclg1,
Casp4, Bcl6, Rrn3, Tmed10, Stard5, Ptp4a2, Gadd45a, Ftsj3, Hdac2, Irf2, Rnps1, Arhgap9, Magoh, Ranbp2, Cfap20, Usp21, Lasp1, Cd84, Tcf7l2, Ubl3, Usp9x, Nap1l1, Ets1, Ier5, Csnk1d,
Jak1, Scoc, Zbp1, Btg2, Man2a2, Scamp5, Ptpn2, Atxn1, Cept1, Galnt7, Daxx, Blvra, Cldn12, Surf6, Slc16a6, Dtwd1, Map1lc3b, Arl5b, Mrps31, Slc35h1, Zbtb24, Etv5, Rpl22l1, Was, Sla,
Midn, Vps13c, Pik3r4, Prps1, Plek, Rgs19, Trit1, Tial1, Wscd1, Rp2, Cd300lf, Ipo13, Ggnbp2, Maz, Trim65, Slc7a6os, Notch4, Phf23, Mrto4, Sdhd, Ifih1, Clns1a, Sfi1, Pecr, Gbp2b,
Slc15a2, Atf5, Hspa4, Ptpn6, Pcmtd1, Epop, Grsf1, Lat2, Usp16, Bcl10, Map3k6, Nek3, Sh3pxd2b, Clic4, Cnot6l, Rnf24, Pip4k2a, Manea, Ccnd3, Cst7, Idh3g, Spint1, Ptpn12, Frat2, Elp3,
Samtor, Tbc1d9b, Iws1, Map3k8, Stat2, Pik3ap1, Wnk1, Coro7, Slc46a3, Ttc13, Stk17b, Cyb5r1, Rpl3, Aif1, Nit2, Vrk3, Ube2z, Trub2, Arih2, Slc2a9, Kif21b, Klhl24, Top2b, Lcp1, Adamts4,
Sec24d, Cfap74, Dhrs7, Glul, Ebpl, Cebpb, Ganc, Tbc1d19, Arhgef6, Prdm4, Cpeb2, Adhfe1, Rpl9, Rrp15, Sod1, Marcks, Eif6, Paqr7, Snca, Tnfaip8l2, Azin1, Ptpro, Tmem154, Lrp1, Unc50,
Mcfd2, Zfp62, Dock11, Cul1, Ctsh, Eif5, Abce1, Atp2c1, Cd86, Urod, Dhx57, Wdr4, Rab3ip, Nin, Ddx39a, Piga, Madd, Pank2, Mrps18b, Esd, Pmvk, Copz2, Top1, Ccdc86, Mphosph10,
Gpr65, Zdhhc14, Cx3cr1, Cemip2, Nfe2l2, Srgn, Khdrbs3, Tnfrsf1a, Ccng2, Acot7, F3, Tut1, Matr3, Polg2, Slc39a6, Cd83, Marcksl1, Uap1l1, Yme1l1, Ptgs1, Ralb, Pafah1b3, Tubb6, Ogfr, Nudt7,
Snapc1, Tnfsf13b, Il1a, Ak3, Gadd45g, Ccl7, Ptpn11, Dtx4, Ets2, Setd3, Tacr2, Usp15, Cct6a, Smad3, Nenf, Txndc15, Lrrcc1, Uxs1, Utp4, Nfkbia, Hmgb3, E2f3, Tia1, Btg1, Tcof1,
Arhgap30, Elavl4, Nipa1, Hyi, Kctd10, Atp1b3, Tmem86a, Eef1e1, Gadd45b, Cdkn1b, Lrrc8a, Sema6b, Tiparp, Cyp27a1, Id2, Cert1, Ei24, Atg16l1, Hectd2, Ccnl1, Spata2, Cat, Parl, Rnf4, Sh2d3c,
Tnni2, Ndel1, Wdr44, Ppp1r15b, Lysmd3, Nfkb1, Acox3, Tuba1b, Plk3, Notch1, Agtrap, Usf2, Prpf3, Sbno2, Utp15, Cd300a, Tspan14, Rrp9, Cxxc5, Zfp3, Lpxn, Smc1a, Creb3l2, Slc25a37, Pim3,
Cd33, Tank, Elovl5, Cfap97, Enc1, Ncf1, Ebna1bp2, Hsp90aa1, Trim68, Numb, Ddx19b, Ddx21, Ogt, Plppr2, Tpr, Sec61g, Rgs10, Arsb, Slamf1, Gnb1, Tbc1d22a, Heatr5a, Rnf40, Donson, Ceacam20,
Inppl1, Lrrc3, Parvg, Ccnl2, Bmp2k, Repin1, Pnpla1, Smad1, Hint2, Slco4a1, Gripap1, Hs3st3b1, Irf5, Hdc, Ddx50, Vldlr, Ccni, Eif4a1, Pogk, Cpsf3, Foxn3, Ppp4r1, Slc37a2, Nuak2, Osbpl8,
Hip1, Tram1, H6pd, Gtf2i, Hltf, Ranbp1, Nras, Dnajc7, Rassf3, Hspa2, Bcl2l11, Bbc3, Smndc1, Psmb9, Pidd1, Mafk, Zbtb8os, Plekhf2, Adamts16, Zrsr2-ps1, Errfi1, Nfic, Kcnab1, Nono, Plagl2,
Stat1, Pom121, Rexo2, Zfp30, Ccr5, Ceacam18, Ube2d3, Cnot8, Plekhm1, Cd74, Thrsp, Papss1, Myh9, Tbc1d8, Trak1, Pvr, Tgfbi, Oxct1, Arpc1b, Ipp, Ddx42, Rbm26, Epha1, Tmem88, Tmsb4x,
Tube1, Ywhah, Dhx15, Zbed3, Cryba4, Nbr1, Ifi30, Large1, Pdgfa, Znrf2, Slc25a40, Pmp22, Pld4, Scamp4, Lrrc45, Bicd2, Phf6, Ptpra, Gpr18, Tgfbrap1, F11r, Abtb1, Arhgap4, Ankra2, Dhdh,
Klhdc2, Tmem185b, Tmem50b, Fnip1, Irf8, Bcl2l1, Jmy, Sort1, Sf3b3, Plekhg2, Atp1a1, Mrpl36, Slamf8, Lrch1, Srf, Zcwpw1, Rpap2, Get1, Pnkp, Man2b2, Flot1, Abcd2, Rnf181, Add3, Pygb,
Csnk1e, Hacl2, Klhl17, Ccng1, Srpk3, Sema4d, Usp12, Pak1ip1, Stk38, Tppp, Abcf1, Eya4, Unc13b, Mbd2, Ric1, Ergic1, Gcnt2, Aktip, Mvp, Nfya, Itm2b, Ngrn, Hsd17b7, Arhgap12, Noct,
Mef2c, Arsa, Rapgef1, Ctnnbip1, Arid4a, Bms1, Ptbp1, Ikzf1, Slc7a1, Gtpbp4, Slc41a3, Maf, Fyco1, Elp2, Slc45a4, Prune1, Casp8, Arl5a, Stk38l, Fam91a1, Bmf, Rpl30, Ppme1, Pa2g4, Setd2,
Ppm1g, Rela, Pno1, Rbm18, Csf3r, Dnttip2, Mmd, Trim36, Cd48, Slc24a1, Klhl25, Herpud1, Tomm7, Klhl5, Abcd3, Gpr146, Arl1, Map2k1, Litaf, Rbl1, Ctsd, Tmem175, Slc11a2, Hbp1, Ywhae,
Mybbp1a, Lims2, Eef1g, Cep170, Tmem143, Gtf2f1, Parp14, Tnfaip2, Tinf2, H2bc15, Jak3, Adi1, Tnf, Mapkap1, Arhgap25, Spire1, Nsun4, Arhgdib, Cd8a, Ankrd10, Foxj2, Pgs1, Fbxo33, Alas1, Ppp3ca,
Nip7, Dpysl2, Bin1, Exosc3, Bcl3, Klhl2, Pcdhb7, Cxcl9, Zyx, Chsy1, Hacd3, Slc35b3, Lsr, Bach1, Kif2a, Tmem144, Selenoh, Tuba1a, Pex26, Ints6l, Mdh1, Spcs3, Atp6v1d, Rnase6, Nmd3,
Cotl1, Osgep, Tpi1, Ids, Dpp7, Pcyox1, Fbxo30, Nlrp3, Apoa2, Cd164, Paf1, Eif5a, Dst, Atf4, Clec2f, Trip6, Cdkal1, Renbp, Cybrd1, St6galnac4, Slc8a1, Cdc42ep3, Khdc4, Pla2g4a, Sema4g,
Nipbl, Dctn4, Uck1, Maff, Erlin2, Gng2, Vamp3, Prdx6, Acp2, Trim33, Pgm2, Ndfip2, Ell2, B4galt3, Zfyve21, Adamtsl4, Lims1, Zfp36l1, Rab35, Lrrc8d, Hspa9, Acadm, Twnk, Chd1, Mkrn1

Set: Genes Changed In Mouse Microglia During Acute Immune Activation PMID26001565
Study: PMID:26001565
